Partially Reprograms Directly Cardiogenesis GSE123457 1
Mus musculus, Enrichr library RNAseq Automatic GEO Signatures Mouse

Study: GSE123457
Set type: genes differentially expressed between conditions of a GEO RNA-seq study

Up-regulated or higher (250):
2200002D01Rik, 2310022B05Rik, A730049H05Rik, Abhd17c, Acta2, Actn1, Adamts5, Adamtsl3, Adcy1, Adcy8, Adgre1, Aif1, Aif1l, Ajuba, Amotl2, Anln, Apol7e, Arhgap30, Arhgap8, Arhgef16, Arhgef26, Arl5a, Arsb, Arxes2, Asap1,
Ass1, Atp11a, BC100451, Bcam, Bcas1, Bend4, Bex1, Bex3, Cadm4, Cald1, Ccl12, Ccl2, Ccl7, Ccn4, Cd14, Cd28, Cd300ld, Cdc42ep3, Cdh15, Cemip, Ces2f, Cfp, Chn1, Clec5a, Cnn2,
Cnnm2, Cobl, Col12a1, Col4a3, Col4a4, Comt, Coro1a, Cotl1, Cplx1, Cpox, Crb2, Crim1, Csf1, Ctdspl, Ctnnd2, Ctsc, Cyth4, Dab2, Dcun1d4, Dhrs3, Diaph3, Dock2, Dock5, Dock8, Dok2,
Dusp1, Efemp1, Efhd1, Eif1a, Epb41l3, Ezr, Fam107b, Fam111a, Fcer1g, Fcgr1, Fcgr2b, Fermt3, Fgd3, Fgfrl1, Fmn1, Fos, Frmpd1, GM10800, Gm4761, Gng12, Gpc4, Gpr84, Gria3, H2ac15, H2ac4,
H2bc18, H2bc3, H2bc8, H3c13, H3c15, H3c3, H3c7, H3c8, H4c12, H4c18, H4c6, Hck, Hcls1, Cpd, Hs6st2, Htra2, Ifit1, Igf2bp1, Ikzf1, Il23r, Ildr2, Insc, Irf7, Itga3, Jam2,
Kcnab2, Klhdc8a, Klhl13, Klhl18, Klhl30, Laptm5, Lats2, Lcp2, Lep, Lilrb4a, Lrp2, Lrtm2, Lyn, Mamld1, Map6, Mcm2, Mcm5, Metrnl, Mgam, Misp3, Morc4, Mpeg1, Msr1, Mtap, Myh1,
Myl4, Myrf, Nav3, Ncf4, Nckap1l, Nectin2, Nhs, Nlrp3, Nog, Or52ae7, Parm1, Pdpn, Pea15a, Peak1, Pgrmc2, Pik3cd, Pik3cg, Pilra, Plagl1, Plau, Plcxd2, Pld4, Plek, Plekha7, Plekhg2,
Plpp2, Ppp1r3d, Ppp2r5b, Prelp, Mbp, Prkci, Prnp, Prr35, Prss23, Psd4, Ptchd4, Ptgs2, Ptk2b, Ptpn6, Ptpn7, Ptrh1, Pxdc1, Pmp22, Rac2, Rassf7, Rgma, Rhobtb3, Rnd3, Rnf141, Rrm2,
Rsad2, Rtn4r, Samhd1, Sema3e, Serpinb6b, Serpinb9b, Sh3pxd2b, Siglecg, Slamf9, Slc15a3, Slc1a3, Slc24a3, Slc39a13, Slf2, Snx33, Spart, Spi1, Stk4, Suox, Tbc1d23, Tdrp, Tent5b, Tgfa, Tgfb3, Thbs1,
Timp2, Tlr2, Tmem130, Tmem97, Tmsb10, Tnfsf15, Tnfsf18, Tns3, Tppp3, Tpst2, Trem1, Tsku, Tyrobp, Ube2e1, Ube2q1, Unc119, Usp31, Vav1, Vcam1, Vgll3, Vgll4, Vnn1, Wsb1, Wtip, Wwc1

Down-regulated or lower (250):
2010003K11Rik, 6820408C15Rik, A1cf, Abcc9, Abcg2, Abcg4, Acacb, Acad10, Acadm, Acss1, Acta1, Adam11, Adck1, Adss1, Aldh5a1, Ankrd24, Ankrd33b, Ankrd37, Ankrd45, Ano1, Aox1, Apln, Arhgef19, Arhgef33, Asb18,
Asb2, Atcay, Atosa, Atp1a2, Axin2, Bbof1, Bdh1, Bglap3, Bnip3, Btnl9, C1qtnf9, C2cd4d, Cacna1h, Cacng6, Calr3, Casq1, Catsper2, Cbx4, Ccdc136, Ccdc62, Ccdc85a, Cdkl3, Celsr1, Ckm, Cmya5,
Cnksr1, Coq10a, Cpa4, Cpt1b, Cryab, Cxcl12, Dach1, Dennd6b, Des, Dhrs11, Dlg5, Dmpk, Dnah2, Dnajc6, Dnm3, Doc2g, Dock6, Dok7, Drc8, Duxf5, Edn2, Eef1a2, Efr3b, Egln3, Eno3,
Evpl, Fam135a, Fam20a, Filip1, Fmo1, Fsd2, Fxyd7, G0s2, Gal3st2, Gbe1, Gm12854, Gm13240, Gm19210, GM20678, Gm21430, Gm4366, Gm44245, Gm9678, Gnao1, Gpnmb, Grhl1, Gtpbp2, Hadh, Hcfc1r1, Helt,
Hhatl, Hip1r, Hjv, Hkdc1, Hpx, Hr, Hrc, Hsd3b3, Hsd3b5, Hsd3b8, Hspa1a, Hspa1b, Hspa1l, Hspb1, Hspb6, Hspb8, Igdcc4, Il10, Inpp5j, Itga11, Kank3, Kcnj5, Klhl23, Klhl40, Klhl7,
Lonrf2, Lrp13, Lrrc14b, Lsmem1, Lypd3, Malt1, Mapk12, Mctp1, Mecom, Mitf, Mlf1, Mocs2, Mtrnr2l7, Myadml2, Mybpc2, Myh14, Myh6, Myl2, Myl3, Myl9, Myot, Ndrg2, Neb, Nek1, Nlrc3,
Nlrp10, Nqo1, Nr4a1, Nt5c1a, Ntsr2, Optn, Id3, Or4a77, Osbp2, P4htm, Pacsin1, Pak6, Paqr9, Pcp4l1, Pdk1, Perm1, Phkg1, Phospho1, Phyh, Pik3c2b, Pirt, Pla2g3, Plcb4, Plekhg1, Plekhn1,
Plin5, Pparg, Ppm1j, Ppp1r16b, Prex2, Prkn, Prob1, Prr29, Ptx3, Pygm, Rbm38, Rcsd1, Rfxank, Rimkla, Rnf115, Rnf207, Robo4, RP23-145I16.3, Rragd, Ryr1, Scn4a, Scn4b, Septin4, Sfrp1, Sirt3,
Slc16a5, Slc17a7, Slc22a4, Slc38a3, Slc47a1, Slc4a3, Slc4a8, Slc6a17, Snn, Spaar, St6galnac6, Star, Stxbp5l, Sucla2, Sv2a, Svep1, Syngr1, Syt11, Syt7, Tcap, Tcp11l2, Tet2, Thrsp, Tmem116, Tmem278,
Tmem38a, Tmem63c, Tmod2, Tnnt1, Tnnt3, Tpm2, Trim54, Tspan13, Ttll11, Ttll13, Tuba4a, Twf2, Unc13a, Unc45b, Unc5b, Usp28, Usp53, Uvssa, Vwa7, Vwf, Wfdc1, Wnk2, Wnk4, Zan, Zfp97
